Organism: Homo sapiens
Source: Enrichr library LINCS L1000 Chem Pert Consensus Sigs
Set type: genes differentially expressed after treatment with a drug or compound
Resource: https://maayanlab.cloud/sigcom-lincs/#/Download

Up-regulated or higher (246):
ABAT ACKR3 ACTA2 ADCY2 ADGRL4 AGR2 AK4 AMD1 AMDHD2 ANGPTL4 ANKRD27 AQP1 AQP9 ARHGAP6 ARPP19 ATP1B3 ATP5ME BAALC BCHE BCKDK BCR BRD4 BTK C5AR1 CA12
CASP7 CAST CD93 CEACAM1 CEBPD CHL1 CHMP2A CHST15 CHST2 CLEC5A CLTB CMC2 CNN1 CNOT4 COL11A1 COL3A1 COMP COPS7A CPS1 CRABP2 CREB3L2 CRIP1 CRISP3 CRISPLD2 CRNN
CSGALNACT1 CSRP1 CXCL3 CYP1B1 DAAM1 DEFA5 DEPTOR DHRS9 DMXL2 DOCK6 DPEP1 DPYD E2F2 EFEMP1 EFHD1 EFNB2 EIF4E2 EPHB2 ESR1 ESRP2 FAM120A FCGBP FKBP5 FLG FOXO1
FOXO3 FPR1 GAS1 GBP1 GDPD3 GIPC1 GLUL GM2A GNG5 GSTM3 GUCY1A1 GUSB HAT1 HERC5 HEY1 HIGD2A HOXC6 HS2ST1 HSD11B2 HSPG2 IFI44 IFI44L IFIT1 IFIT5 IFITM1
IFITM2 IFITM3 IFRD2 IGFBP5 IKZF1 IL1R1 INHBA INHBB INSR ISG15 ITGA5 JADE2 JUP KLF10 KLF2 KLK11 KLK5 KLK6 KRAS KRT14 KRT16 KRT23 KRT5 LAP3 LIMK2
LPL LRRFIP1 LTBP1 MACROD1 MAMLD1 MAT2A MBD2 MED28 MGAM MLPH MMP9 MRPL20 MRPS16 MSMO1 MT1F MT1G MT1H MT1HL1 MT1M MT1X MTERF3 MX1 MX2 MYO1D NAT1
NDUFA3 NFKBIA NME4 OAS1 OLFML2B P3H4 PDLIM3 PDLIM5 PDPK1 PDZK1 PDZRN3 PER1 PF4 PIK3C2B PLAT PLBD1 PLCG2 PLN PMEPA1 POLR2I POU4F1 PPBP PPP2R5E PRKD1 PTGER3
PTOV1 RAMP1 RBM47 REG1A REG3A RHCG RHOB RRAGD S100A12 S100A14 S100A8 S100A9 S100P SAMSN1 SATB2 SCUBE2 SEC14L2 SELENOW SEMA3F SERPINA3 SLC16A6 SLC1A1 SLC24A3 SLC4A4 SLC7A1
SLCO4A1 SLURP1 SMTN SORBS1 SRC SRPX SRRM2 SSPN STAG2 STUB1 SUB1 SYNJ2BP TBC1D9 TECR TFF1 TGFB1I1 THBS1 THOC2 TIMM9 TIMP4 TMEM106C TMPRSS2 TNFAIP6 TPM4 TRIM28
TSC22D3 TSPAN4 TXNIP TXNL4A TYMP UBE2I UNC13B USP7 VASP VCAM1 VPS28 WASHC4 WDR7 WSB1 WTAP XAF1 ZBTB16 ZFP36 ZNF432 ZNF586 ZNF91

Down-regulated or lower (247):
ABHD4, ADAM10, ADIRF, ADM, ADRB2, AGPS, AKAP7, AKR1B1, AKR1B10, AKR1C1, AKR1C2, AKR1C3, ALB, ALCAM, ALDH1A1, ALDH3A1, ANXA1, ANXA2, ANXA5, AP1S1, APOBEC3B, ARFGEF1, ARHGAP29, ARL4C, ARPC1B,
ASNS, ATF3, ATP6V0E2, AUTS2, AXL, BDNF, BEX1, BMP4, BTBD3, C1S, CADM1, CAPRIN1, CAV2, CD55, CD99, CDK6, CEMIP, CEP55, CES1, CHAC1, CHMP2B, CHN1, CHORDC1, CLDND1, CLEC2B,
CLU, CNTNAP2, COL4A5, COL6A2, COL9A3, COTL1, CRK, CSTA, CTSB, CXCL13, CXCL8, CYB5R2, DAB2, DAZAP2, DDIT3, DDX10, DEFB1, DIAPH2, DKK1, DKK2, DLD, DLG1, DNAJC10, DPYSL2, DST,
DUSP10, DUSP4, EDEM1, EDN3, EGR2, EIF2S2, EIF5, EPCAM, ERAP2, FABP4, FABP7, FAM3C, FEZ1, FGFR1, FIS1, FNTA, FOSL1, G6PD, GALNT3, GALNT6, GCLM, GGH, GMCL1, GPNMB, GPRC5A,
GPRC5B, GPX2, GSTA1, HACD1, HAPLN1, HDAC9, HLA-B, HMOX1, HOPX, HSP90AB1, HSPA1A, HSPA6, HSPH1, ID1, ID4, IER3, IFI16, IGFBP2, IGFBP3, IGFBP6, IKBKE, IL11, IL18, IL32, INPP5F,
IRF8, JAM3, JCHAIN, JUN, KLF4, KRCC1, KRT18, KRT7, LAPTM4B, LBH, LGALS1, LMO4, LPAR1, LPXN, MAF, MAGEA3, MAGEA6, MAGED1, MET, MID1, MKNK1, MSLN, MTCL1, MUC16, MXRA7,
MYLIP, MYOF, NAV3, NDFIP1, NLRP2, NRN1, NTRK2, NTS, NUP85, OFD1, OPTN, P3H2, PAK1, PBX1, PDAP1, PEA15, PEG10, PERP, PFDN4, PGD, PHACTR2, PHLDA1, PLIN2, PLK2, PLS3,
PPP1R15A, PRKCQ, PRKCZ, PRNP, PRPSAP1, PSAT1, PSG5, PTGER4, PTGIS, PTGS2, PTHLH, PTK2, PTN, RAB32, RAB3GAP2, RBM34, RELB, RFX5, RND3, RNF128, RRAS2, SCGB2A1, SDCBP, SEL1L3, SEMA3A,
SERPINE2, SGCE, SLC2A1, SLC7A11, SLCO1B3, SMAD3, SMC2, SOX11, SPRED2, SPRY2, STC2, STX1A, STXBP6, SUPV3L1, SWAP70, SYT1, TAC1, TBX3, TCEAL9, TCF4, TFAP2A, TFCP2, TGFBR2, TM4SF1, TNFRSF11B,
TNFRSF21, TRAM1, TRHDE, TRIM16, TRIP6, TRMT2B, TSC22D1, TSPAN8, TUFT1, TXNRD1, UCHL1, UGDH, WEE1, WFDC2, WIF1, WSB2, XCL1, XPOT, ZBTB35, ZDHHC13, ZNF652, ZNF721

Gene set: Hydrocortisone-Phosphate
